# Ferulic acid_A498

Organism: Homo sapiens
Source: Harmonizome dataset Tahoe Therapeutics Tahoe 100M Perturbation Atlas
Set type: drug perturbation
Association: gene-drug perturbation associations by differential expression of gene following drug perturbation
Measurement: gene expression by RNA-seq

Ferulic acid perturbation in A498 cell line (Tahoe Therapeutics)

Increased expression (100):
- MYH9 (myosin heavy chain 9)
- CSF1 (colony stimulating factor 1)
- SMAD3 (SMAD family member 3)
- PABPC1 (poly(A) binding protein cytoplasmic 1)
- SERPINE1 (serpin family E member 1)
- TRIO (trio Rho guanine nucleotide exchange factor)
- CCL2 (C-C motif chemokine ligand 2)
- CXCL8 (C-X-C motif chemokine ligand 8)
- NRP2 (neuropilin 2)
- EEF2 (eukaryotic translation elongation factor 2)
- SPTBN1 (spectrin beta, non-erythrocytic 1)
- G0S2 (G0/G1 switch 2)
- ICAM1 (intercellular adhesion molecule 1)
- FAT1 (FAT atypical cadherin 1)
- FNDC3B (fibronectin type III domain containing 3B)
- MSN (moesin)
- FLNA (filamin A)
- TNIP1 (TNFAIP3 interacting protein 1)
- APP (amyloid beta precursor protein)
- IGFN1 (immunoglobulin like and fibronectin type III domain containing 1)
- ANKRD33B (ankyrin repeat domain 33B)
- NAMPT (nicotinamide phosphoribosyltransferase)
- BHLHE40 (basic helix-loop-helix family member e40)
- ABTB2 (ankyrin repeat and BTB domain containing 2)
- DDIT4 (DNA damage inducible transcript 4)
- PTBP3 (polypyrimidine tract binding protein 3)
- EXT1 (exostosin glycosyltransferase 1)
- YWHAQ (tyrosine 3-monooxygenase/tryptophan 5-monooxygenase activation protein theta)
- PTPRJ (protein tyrosine phosphatase receptor type J)
- VEGFA (vascular endothelial growth factor A)
- GLS2 (glutaminase 2)
- DENND2B (DENN domain containing 2B)
- CRIM1 (cysteine rich transmembrane BMP regulator 1)
- PLEC (plectin)
- NRIP1 (nuclear receptor interacting protein 1)
- SHB (SH2 domain containing adaptor protein B)
- ARRDC3 (arrestin domain containing 3)
- VCAM1 (vascular cell adhesion molecule 1)
- RUNX1 (RUNX family transcription factor 1)
- SOD2 (superoxide dismutase 2)
- ADAM17 (ADAM metallopeptidase domain 17)
- AKR1B1 (aldo-keto reductase family 1 member B)
- ANKRD11 (ankyrin repeat domain 11)
- ABCA1 (ATP binding cassette subfamily A member 1)
- ANKRD10 (ankyrin repeat domain 10)
- CD44 (CD44 molecule (IN blood group))
- ZFP36L1 (ZFP36 like 1 zinc finger CCCH-type)
- HNRNPA2B1 (heterogeneous nuclear ribonucleoprotein A2/B1)
- GPC6 (glypican 6)
- RPL3 (ribosomal protein L3)
- SEPTIN9 (septin 9)
- ARHGAP26 (Rho GTPase activating protein 26)
- HNRNPA1 (heterogeneous nuclear ribonucleoprotein A1)
- POTEF (POTE ankyrin domain family member F)
- PAX8 (paired box 8)
- HUWE1 (HECT, UBA and WWE domain containing E3 ubiquitin protein ligase 1)
- ITGB1 (integrin subunit beta 1)
- CXCL2 (C-X-C motif chemokine ligand 2)
- TPM3 (tropomyosin 3)
- DNAJB6 (DnaJ heat shock protein family (Hsp40) member B6)
- IRS2 (insulin receptor substrate 2)
- TGFB2 (transforming growth factor beta 2)
- GNA12 (G protein subunit alpha 12)
- RAD23B (RAD23 nucleotide excision repair protein B)
- LRRFIP2 (LRR binding FLII interacting protein 2)
- NAV2 (neuron navigator 2)
- TOP2A (DNA topoisomerase II alpha)
- PLK2 (polo like kinase 2)
- LENG8 (leukocyte receptor cluster member 8)
- SP3 (Sp3 transcription factor)
- ANLN (anillin, actin binding protein)
- HPCAL1 (hippocalcin like 1)
- YWHAG (tyrosine 3-monooxygenase/tryptophan 5-monooxygenase activation protein gamma)
- NFKBIA (NFKB inhibitor alpha)
- ACTN4 (actinin alpha 4)
- CADM1 (cell adhesion molecule 1)
- GPRC5A (G protein-coupled receptor class C group 5 member A)
- EML4 (EMAP like 4)
- RIPK2 (receptor interacting serine/threonine kinase 2)
- HSP90AB1 (heat shock protein 90 alpha family class B member 1)
- P3H2 (prolyl 3-hydroxylase 2)
- UGCG (UDP-glucose ceramide glucosyltransferase)
- MDM2 (MDM2 proto-oncogene)
- KLF7 (KLF transcription factor 7)
- AKT3 (AKT serine/threonine kinase 3)
- TGFBI (transforming growth factor beta induced)
- WAC (WW domain containing adaptor with coiled-coil)
- FLNB (filamin B)
- TXNRD1 (thioredoxin reductase 1)
- TNFAIP2 (TNF alpha induced protein 2)
- UBE2H (ubiquitin conjugating enzyme E2 H)
- ATP13A3 (ATPase 13A3)
- CENPF (centromere protein F)
- ZFAND3 (zinc finger AN1-type containing 3)
- PTK2 (protein tyrosine kinase 2)
- LUC7L2 (LUC7 like 2, pre-mRNA splicing factor)
- MICAL3 (microtubule associated monooxygenase, calponin and LIM domain containing 3)
- MYO10 (myosin X)
- JAK1 (Janus kinase 1)
- AP2B1 (adaptor related protein complex 2 subunit beta 1)

Decreased expression (100):
IGFBP3, FRMD4A, VIM, HSP90B1, HSPA5, SCD, CP, TPT1, ZC3HAV1, CTSD, TFPI2, HLA-B, TMSB10, PLIN2, PARP14, FTL, SP100, ARL4C, RIGI, HLA-E, IFIH1, CA12, IFI16, IFIT2, RRBP1,
ZSWIM6, MTDH, GCC2, RAI14, MMP7, EHBP1, SPDYA, BLZF1, S100A6, RABGEF1, APOL1, RPL35A, PRKCA, CAVIN1, MRPS6, IFIT3, VCL, IFI44L, HLA-C, GOLGB1, ITPR1, HLA-A, KPNB1, ZBTB20, IFITM3,
UBC, HERC4, SLC5A3, INTS6, EIF2AK2, TTC3, TPM4, RPS6, CUX1, XAF1, RPL34, SERPINE2, RND3, RSL1D1, AHNAK, CCND1, TAX1BP1, TANC2, CLMP, LARP1B, ANKIB1, RPS24, SPARC, IFI6, GPC5,
EIF1, IQGAP1, ANXA4, BNC2, OXR1, PDIA4, CANX, IFITM1, S100A11, IFI27, ZCCHC7, SSR3, OSMR, GNAS, FRMD5, CHCHD2, ATRX, EIF5B, HM13, LMAN1, SAMD9, CKAP4, PPIG, ARIH1, AKAP9
